Set: BRD-K83336168_-666_MCF7_6.0_h_10.0_um
Species: Homo sapiens
Database: Harmonizome dataset LINCS L1000 CMAP Signatures of Differentially Expressed Genes for Small Molecules
Set type: small molecule perturbation
Association: gene-small molecule associations by differential expression of gene following small molecule perturbation
Measurement: gene expression by L1000 assay

Increased expression (59):
ID2, FOS, FGG, RGCC, AQP1, IGHM, IGFBP7, SPARCL1, FN1, H2BC12L, MPO, H1-2, MAGEA6, EZR, CES1, PODXL, VCAN, IGL, 1060P11.3, GAS6, DUSP1, S100A8, HMOX1, OBSL1, CXCL10,
HSPA1A, COL4A1, IGLL3P, DPYSL3, HLA-DQA1, XIST, COL4A2, WT1, PSPH, MUC16, CD74, EIF1, LAPTM5, EGR1, TNFSF10, VWF, SCGB1D2, S100A9, SERPINA1, HBD, CAPN2, ATF3, GUSBP11, MAGEA3, H2BC8,
GBP1, ELANE, PRTN3, KLF4, H3-3B, GBP2, KDM3A, SRGN, PDIA6

Decreased expression (97):
OSBPL8, CMTM6, FOXO3, PRKACB, CCL20, NEDD9, SLC7A1, UGDH, MYC, CHSY1, SLC19A2, CANT1, KIF1B, CHPT1, PRR7, SDC2, PTGES, DCLK1, TCIM, MREG, IGF1R, IL1R1, PPP3CA, QDPR, IMP3,
ABHD2, NAV2, KAT6A, TBX3, PLEKHF2, MUC1, NFKBIA, MEGF9, AGTR1, NCOA3, KDM5D, CCN3, DDX3Y, RELN, DCK, SOX4, STOM, SIAH2, CA12, TMEM100, KRAS, UGCG, TBC1D9, CD24, MBP,
CPNE3, TRAK2, RPS4Y1, NOTCH2NLA, EIF1AY, BAMBI, GAS7, TMF1, CLCN3, GPX2, SF1, TFPI, CXCL14, CRK, NAT1, YWHAB, NQO1, GATA3, LPGAT1, SORL1, NRIP1, TGFBR3, MAN1A1, NFIB, MGP,
KRT14, SEC23A, ARL6IP1, MGAT2, B3GNT1, RBBP4, BIRC3, DLG5, FZD7, SLC38A1, SLC16A7, TGFBR2, MFHAS1, WWP1, CDK19, IL6ST, GMFB, ZBTB18, TXLNA, CCNG2, G3BP1, NPTN
